Organism: Homo sapiens
Source: Enrichr library LINCS L1000 Chem Pert
Set type: genes differentially expressed after treatment with a drug or compound
Resource: https://clue.io/

Up-regulated or higher (150):
ABCA1, ABCC3, ACBD3, AHNAK2, AKR1C2, AKR1C3, ALKBH1, ANXA1, ATF3, BACH1, BAZ2B, BHLHE41, BIRC2, BTG1, CBLB, CD55, CDC34, CDK7, CHI3L1, CHIC2, CLK4, CPS1, CSGALNACT1, CSGALNACT2, CX3CR1,
CXADR, CYP1A1, DHRS3, DHRS7, DNAJB2, DNAJB9, DSP, DST, DUSP4, EFNA1, EGFR, EGR2, EIF1AY, EIF5, ETS1, F13A1, FEM1B, FOXN3, GADD45B, GCC2, GEM, GOLGA8A, GPX2, H1-2, H2AC25,
H2AC6, HBP1, HES1, HIVEP2, HLA-E, HMGCL, HMOX1, ICAM1, IDS, IER5, IFRD1, IL6R, IRS1, IRS2, ISG20, KCNN4, KCTD5, KDM3A, KDM5B, KDM5D, KIF1B, KLF10, KLF6, KLF7, KLHL21,
KLHL24, KRT17, KRT7, KYNU, LAMB3, LAMC2, LETMD1, LGALS3, LOC220594, MAB21L1, MAFF, MED13, MYC, N4BP2L1, N4BP2L2, NBPF10, NBR1, NCF2, NDRG1, NPC1, NR1D2, NR3C1, NR4A2, NRIP1, NRN1,
PAEP, PAN2, PCM1, PHF20, PHF3, PLPP3, PPP1R15A, PROM1, PXDC1, RASGRP1, RB1CC1, RBKS, RELB, RIOK3, RNASE4, RND3, RNMT, SAT1, SCG5, SERINC1, SIRT1, SLC30A1, SLC31A2, SNAPC1, SNCA,
SNHG32, SOD2, SOX9, SQSTM1, SRSF11, SRSF7, STAG2, STX1A, SWAP70, TAF7, TFPI, TFPI2, THEMIS2, TICAM1, TLE1, TNIP1, TNKS, TOGARAM1, TRD, TUT7, TXNRD1, UBXN7, VEGFC, YTHDC1, ZNF451

Down-regulated or lower (117):
ACLY, ACOT7, ADIRF, AKT1, ALDOC, B3GALNT1, B3GNT1, BNIP3, CACYBP, CCNE2, CDK2, CEACAM1, CETN2, COL1A2, COL3A1, COL4A1, CST3, CTSZ, DAG1, DBI, DCK, DCXR, DDIT4, DHCR24, DHCR7,
DNM1L, DOK4, DPY19L1, DPYSL2, EIF4EBP1, ELOVL6, FABP5, FASN, FDFT1, FEN1, FSTL1, GALNT1, GALNT12, GINS1, GINS2, GPD1L, HAT1, HMGCS1, HNRNPAB, HS3ST1, HSPA8, HSPB1, HSPB8, ICMT, IGFBP5,
INSIG1, ISYNA1, ITM2C, KRT19, LAPTM4B, LGALS3BP, LIG1, LIPA, LMNB1, LOXL1, MAN1C1, MCAM, MCM3, MCM5, MCM6, MGP, MYCBP, NAGA, NAP1L1, NME1, NME4, NNMT, NR2F6, NUP93, PCLAF,
PCNA, PDIA4, PEBP1, PGM1, PHGDH, PKM, PON2, PPIC, PPP1R3C, PRKAR2B, PRSS23, PSMD1, PXMP2, RAD51C, RANBP1, RFC5, RGS1, RPL37A, RPN2, RPS11, RRM2, SCD, SDC2, SERPINH1, SKP2,
SLC26A2, SLC2A4RG, SNRNP25, SPINK5, SQLE, SRSF9, TARS1, TBC1D16, TFDP1, TIMELESS, TMEM106C, TMEM109, TMEM14A, TMX1, TUBB, TUBG1, TYMS

Set: LJP006 HME1 24H-QL-X-138-3.33
